# VDR knockdown 96h MCF7

Organism: Homo sapiens
Source: Enrichr library L1000 Kinase and GPCR Perturbations
Set type: genes differentially expressed after knockdown, knockout, mutation or overexpression of the named gene
Resource: https://clue.io/

Up-regulated or higher (300):
ACAP2, ACR, ACRV1, ACSBG1, ACSBG2, ACTG1, ADAM22, ADAM5, ADAMTS2, ADCY10, ADGRV1, AFF2, AKAP3, ALOXE3, ANGEL1, ANGPTL8, ANKRD40, APBA1, ARHGEF11, ASCL3, ASTN2, ATF7, ATP6V0A1, ATXN8OS, BMPR1B,
BRAP, CA5BP1, CACNA1G, CACNA2D1, CAMKMT, CAPN11, CCDC30, CCDC7, CCDC87, CCT6B, CDH20, CDK12, CEACAM4, CEP164, CEP350, CFAP46, CFAP74, CLDN11, CLOCK, CMKLR1, CMKLR2, CNOT4, COL19A1, COLQ, COQ10B,
COX10, CRHR2, CTAGE1, CWC25, CYLC1, CYLC2, CYP2U1, DCC, DECR1, DENND5B, DKFZP434C153, DLX4, DNAH17, DNAH2, DNAI4, DNAJC16, DRC8, DRD2, DTNB, EEF2, EFR3B, EMC1, EMILIN2, EN1, EPB41L5,
ESRRG, ESS2, EXTL1, FAF2, FAM76A, FBXO11, FGFR2, FKRP, FMO6P, FNDC8, FOXD2, GCNT4, GEMIN8, GJA9, GK2, GNAT2, GP5, GPATCH4, GPR107, GPR21, GPX5, GRIN2B, GRK4, GRM6, GRTP1,
GSG1, GSTA3, GSTK1, GTF2F1, HCFC2, HCRTR2, HECW1, HIP1, HLA-DRB6, HNF4A, HOXA6, HR44, HS3ST3B1, HTR1A, ID2B, IDI2-AS1, IFNA1, IFNA17, IFNA7, IL19, IL1RAPL2, IP6K1, IVD, KBTBD4, KCNJ10,
KCNK2, KCNMB3, KIAA1654, KIF25-AS1, KIF26B, KLHL1, KLHL20, KLHL4, KRT35, KRT37, LATS1, LINC00574, LMF1, LOC100093698, LOC100131510, LOC100131532, LOC100134713, LOC100507164, LPCAT3, LRRC75B, LY6G5C, MAGOH2P, MAGT1, MAK, MAP1A,
MAPK4, MAS1, MAT1A, MCF2, MED31, MFAP3L, MOK, MPL, MR1, MS4A5, MTOR, NAA60, NCR2, NHEJ1, NOX3, NPY6RP, NRL, NSD3, NSUN7, OR10J1, OR12D3, OR2C1, OR2H1, OXT, P2RY4,
PANK3, PAPOLB, PBOV1, PCDHA9, PCDHGA1, PCIF1, PCSK6, PDE7B, PDHA2, PDPK1, PER2, PHF7, PIGO, PKN2, PLSCR2, PPBPP2, PPFIA3, PPM1A, PPP2R5E, PRAMEF12, PRDM5, PRMT8, PROP1, PRPH2, PRRC2C,
PRY, PSMD12, PTENP1, PTPN9, PTPRJ, PURG, PVT1, QSER1, RAB33B, RAN, RBM48, RBPJL, RCVRN, RPGRIP1, RPL13A, RPL23, RPL24, RPL29, RPL3, RPS25, RPS6KA6, RUBCN, SBNO1, SCN10A, SCN8A,
SCUBE3, SFT2D2, SH2D3C, SHBG, SIKE1, SIRT4, SLC16A10, SLC22A14, SLC25A30, SLC25A4, SLC25A6, SLC35H1, SLC39A9, SLC4A5, SLC67A2, SLC6A5, SLC8A1, SLIT3, SMAD5-AS1, SMG9, SMPDL3B, SOCS7, SPR, STAM2, STX6,
SVEP1, TACR1, TAF6L, TAS2R14, TAS2R16, TCF20, TCP11, TECTA, TEX14, TEX15, THPO, TMCO1, TMEM53, TNNI3K, TNP1, TOM1, TP53AIP1, TRIM13, TRIM62, TRPC7, TRPM3, TSBP1, TSKS, TSPY1, TULP2,
UBE2D4, UBOX5, UBQLN3, UNC93A, USP46, VRK3, WNT16, XIST, XKR8, ZBTB35, ZHX3, ZNF10, ZNF154, ZNF197, ZNF221, ZNF235, ZNF280B, ZNF3, ZNF44, ZNF460, ZNF668, ZNF79, ZNF81, ZNHIT3, ZSCAN32

Down-regulated or lower (300):
FABP2, SNX29P2, FOXL1, RFX3, PRDM1, IFT56, MUC3A, IFT54, SLC52A1, TTC9, BRD7P3, TACSTD2, SLIT1, NUP88, LOC100130331, TMEM156, GIPR, GART, BPNT1, GTPBP10, SIGLEC7, NKX2-5, ELP1, RPS16, LDHA,
PCDHB1, MEAK7, MAPK11, OSBP, FBXO4, NIN, NUP85, SHANK1, PYGO1, HCRTR1, PABPC1, SLC13A1, GNAT1, YIF1B, NRDE2, FASTKD4, MC3R, GLRA1, ADGRB1, UCP1, PCDHB17P, FPR2, ACOXL, TBC1D2, AKIRIN2-AS1,
TRBV10-2, TRIM48, TLL2, LONRF3, LOC220077, VENTX, RPA4, MROH9, SRSF4, CACNB1, TIAL1, IGHV5-78, SIX5, GPR25, DLGAP2, SH2D3A, OR2W1, GCM2, ZDHHC6, MOS, RPL13, KIF24, RPL12, LOC730227, RNF121,
OR2B6, RAD21L1, DDX50, CRACDL, ZNF250, RPL8, ETV3, RAPSN, PSD, MBOAT7, CD101, FBXW10B, SAFB, HNF1A, DDR1-DT, ZNF613, CFAP68, PPIA, DELEC1, MLL4, TOPBP1, SLITRK2, SOX14, NUP205, THAP3,
TRNAU1AP, NPBWR2, KRT19P2, RGS6, CNDP2, GJA8, ZNF41, ADGRF1, NECTIN1, TFAP4, BAGE, RAB9BP1, FN3K, KRT84, EPS8L1, TEF, ZBP1, FBXO22, ZC3H7B, PRDM11, PNMA3, ITGB3, MAGEB3, MYBPC3, ANKRD53,
IFNA8, COL4A3, SIX6, ATXN3, RIF1, TLX2, MYO7B, PPP1R37, C3orf36, CCDC144A, PITX3, PTH, SLC25A42, LMAN1L, XRCC5, MYEF2, TBL1Y, USP22, ZNF157, ZPR1P1, SYT5, TIGD6, PCDHB8, WNT1, BAIAP2L2,
RPL10A, KCNQ4, BRSK2, FGF8, RFPL1, B3GALT1, ANKRD36BP2, PDE12, H4C13, GUCA1B, IL17A, SSX3, HNRNPR, USP49, CTCF, KRT18, SCN2B, MTHFR, IKZF1, ADAMTS20, TRIM17, IARS2, GLP1R, MYL10, COA1,
PCDH1, CHML, JAK3, BTC, EFNA2, STMN3, RPS14, PDX1, FLT4, ZNF749, DCLK2, LCN1, RAD51B, SLC19A4P, DNAAF5, KCNK15, DMC1, SLC28A1, GNGT1, GPR32, AGBL3, G3BP1, SLC5A12, VSX1, ACE,
LOC100287483, NPVF, KCNC4, TTTY2, CRYBG2, OR3A2, CTAGE11P, TRMT61A, DCAF13, LAMA4, CYP2C18, HS3ST1, KLF17P1, PLEKHG3, H1-6, HNRNPA3P1, PCDHGA11, GSC2, HTR7, HOXD12, IMPG2, AVPR2, TBX1, LINS1, XIAP,
IL2, PPY2P, L3MBTL1, SCAND2P, MTERF3, GGTLC2, NEU2, HUNK, ADRA1A, H1-1, EPB41L4A-DT, IGH, TAS2R9, HES2, SLC18A3, PCNX2, KCNH1, KCNC2, BOK, RPS7, TAS2R7, TMPRSS15, KIAA0319, ALOX15, MISP,
TAPT1, BARX1, EIF1B, BPESC1, XYLB, PPIAL4A, FBXL8, H4C7, SNW1, PDLIM4, HEXA-AS1, CHRNA4, ZFP36L1, DNAAF8, IL3, HOXB8, TUBB7P, PBRM1, TMEM121, GTF3C2, STAT5B, AGAP2, MAGEC3, RCE1, TRIM15,
GLRA3, LAMA1, PCDHA6, CASP10, HAND2, ACOT11, PSORS1C1, SUGP1, ATP1B4, CNGB1, VHL, CDK3, CD58, RYK, PHAF1, TLL1, ADRB1, LBX1, MED14, GRIN2D, CDY1, WRNIP1, PRO2012, KCNJ4, OR7C1
